Silenced gene: GSE1
Species: Homo sapiens
Database: CM4AI KOLF21J CRISPRi Gene Perturbation Atlas, Harmonizome

Up-regulated genes (274):
ACADL, ACTL10, ADAM2, ADAM20, ADAMTS18, ADAMTS7, ADGRG3, AKNAD1, AMN, ANKAR, ANKRD61, ANKRD62, AOC1, APOC4, AREL1, ARF3, ARMH2, ART4, ASAP2, ASB18, ASCC3, ASCL1, ASCL2, ATOSB, ATP6V0D2,
B3GNT6, BLNK, BRMS1L, C10orf90, C11orf16, C12orf43, C2orf78, C3AR1, CACNG3, CATIP, CBLIF, CCAR2, CCDC198, CCDC93, CD160, CD86, CDA, CDHR4, CDKN2C, CEACAM21, CEBPA, CETP, CFAP276, CFAP45, CFAP46,
CFAP61, CHRNA1, CHRNA6, CIDEA, CIMIP7, CLDN1, CLDN9, CLEC10A, CLEC1A, CMKLR1, CPED1, CPHXL2, CPLX4, CRTAM, CRYBA1, CSNK2A2IP, CSNK2A3, CTIF, CTXN2, CYP4F12, DDX53, DGKA, DHRS3, DNAH14, DNASE1L3,
DYNLT5, ECM2, EME2, EMX2, EPO, ERFL, ERVV-2, FABP4, FAIM2, FAM163A, FAM81B, FBXW8, FCMR, FFAR4, FIMP1, FKBP1C, FUT5, GAD1, GALNT15, GCNT3, GDF6, GH1, GLIPR1L2, GNG8, GOLGA6B,
GOLGA8H, GPAT2, GPR33, GPX5, GRAP2, GRIFIN, GSC, GSTT4, GUCY1A1, H2AC11, H3C8, H4C12, HAS1, HAVCR1, HCRTR1, HRG, HTR6, IFIT1B, IL1R2, IL6ST, INO80, IRX3, ITGB7, JAML, KCNS1,
KISS1, KLHL33, KLHL35, KLK11, LBR, LEP, LHX3, LMO4, LOC107986837, LPAR5, LRRN4, LTF, LYVE1, MACROD1, MAG, MAGEA12, MAGEA9B, MAL2, MAP3K13, MAT2A, MBLAC2, MEP1A, MOV10L1, MPZL2, MRPL53,
MS4A3, MYF6, MYO1C, MYO9A, NAAA, NCF1, NGB, NOTUM, NPIPA8, NPIPB7, NPIPB9, NT5C3A, NUTM2B, NYAP2, OOSP1, OPRL1, OR1R1, OR2AE1, OR2T8, OR52P1, OR6A2, OR6J1, OR8D4, OR9A4, OTUD6B,
OXGR1, PADI4, PAFAH2, PARD6G, PCDH9, PCDHB11, PCDHB6, PCDHB8, PCIF1, PDE1C, PDK4, PDZD9, PEAK3, PITX2, PKNOX1, PLA2G10, PLA2G2C, PLB1, PLCH2, PMFBP1, PPP1R27, PROK1, PSMA8, PTGS2, R3HDM2,
RASGRF1, RGPD4, RHAG, RNF145, RPH3A, RSPH3, S100Z, SAA2, SAMD11, SCUBE3, SEL1L2, SELPLG, SEMG1, SEPTIN11, SH2D1B, SH3TC2, SLC25A31, SLC26A4, SLC28A2, SLC2A1, SLC5A1, SLC6A6, SLC7A9, SMAP1, SMIM24,
SNX1, SNX32, SON, SOWAHB, SP5, SP6, SPMIP1, SPOCK2, SPRR2F, SPTBN5, STEAP4, STXBP6, TAS2R40, TASOR2, TEX38, TIGIT, TMCO2, TMEM132E, TMEM176A, TMEM212, TMEM217, TMEM61, TMPRSS6, TNFSF4, TNS4,
TPH1, TRHR, TRIL, TRIM55, TRPC5OS, TTC16, TTC24, TUBA3D, UBQLNL, VCX3A, VN1R1, VSTM2B, VTA1, VWA3B, WIPF1, WNT2, ZFP57, ZFYVE19, ZFYVE27, ZNF263, ZNF480, ZNF831, ZSCAN5B, ZYG11A
